Organism: Homo sapiens
Source: Harmonizome dataset LINCS L1000 CMAP Signatures of Differentially Expressed Genes for Small Molecules
Set type: small molecule perturbation
Association: gene-small molecule associations by differential expression of gene following small molecule perturbation
Measurement: gene expression by L1000 assay

Increased expression (57):
1060P11.3 APOA1 APOH ASS1 BAMBI CADM1 CAPN3 CEACAM7 CLDN10 CRABP2 CRYAB CXCR4 DDIT4 DHRS2 DLK1 DNAJA3 DOK5 FOLR1 GADD45B GPM6B GSTA1 H1-0 HLA-DQB1 ID2 IQGAP2
ITM2C KAZN KIF5C KRT19 KRT5 LGR4 LOC100505650 MATN2 MT1E MT1M MUC16 PDZK1IP1 PEG10 PON2 PTGDS PTN QPRT RASGRP1 RBPMS RGS1 RPL37A S100A8 SATB1 SERPINA5 SIRT3
SLC35F2 SPAG4 TMSB15A TPD52L1 TRIM29 TSC22D3 TWIST1

Decreased expression (40):
CD36 HMGA2 TLR4 NT5E TFF3 OAS1 S100A12 TGFBR2 CEBPA TRAPPC3 BTG2 MX2 CCND1 PLA2G2A LRP4 DLC1 SRPX IRS1 PECAM1 STX1A PDGFD RPA1 IER3 CCL2 ADRB2
CXCL14 JUN EPHA2 DUSP6 CRYBG1 IGF2BP3 FOSL1 GPX2 AREG ACOT9 ACTG2 LAMC2 PHLDA1 FABP4 MYC

Set: BRD-K12343256_trametinib_HS578T_3_h_1.11_um
